# ADRA2A knockdown 96h A549

Organism: Homo sapiens
Source: Enrichr library L1000 Kinase and GPCR Perturbations
Set type: genes differentially expressed after knockdown, knockout, mutation or overexpression of the named gene
Resource: https://clue.io/

Up-regulated or higher (300):
OCLM, SNX15, RPS2P45, PURG, PLAAT2, TRAF3IP2, CAT, OR3A1, MTMR8, TAFAZZIN, SLC9A7, HIC2, IL22RA1, SOX17, BTRC, DYNC2I1, HNRNPC, VSX1, DIP2A, FRMPD4, MSI1, RGS5, DNAH3, NMBR, RPUSD2,
GCNT4, MYO15A, RDH8, TAS2R14, CNOT4, SMG7-AS1, REN, LOC100130331, CA5B, TEX15, CHD2, RGS3, SLC17A2, RPS6KA6, RPL24, NALF2, ZNF214, CNKSR2, LCOR, UNC13A, H2AC15, FUT9, GUCA1A, ZFHX2, FAM224A,
AVPR1B, RHPN1-AS1, RPL7, COL19A1, LOC647070, HYAL4, RUNX2, ZNF493, ZNF471, SLC4A5, TMEM177, MTRF1L, LIM2, ASB4, USB1, EZH1, SH3TC2, GRIA3, AKAP3, ADAMTS20, ERC2-IT1, KXD1, MMP27, TMEM151B, TBX6,
GPR85, HOXB8, SLC5A12, SLC9A1, COPE, GJB5, DDX4, MGC12488, RSF1, IFNA6, PGR, GK2, SLC52A1, TTC22, TXNIP, OR7E87P, SYN3, QTGAL, RIOK3, IFNA7, UPF1, COLEC10, DOC2A, GPR32, GALR1,
CAMTA2, ZNF124, OR7C1, NOX3, EIF5B, HEXA-AS1, C3orf36, ATG16L1, EML2, NPY2R, LINC02249, AOC4P, CDKL1, PSG3, MYH1, GFM1, S1PR5, OR2H2, KRT33B, GJA9, GNAO1, PLA2G2F, GNG4, HSD17B2, CYTH1,
NCKAP1, FLJ11292, TPI1, PRMT8, PNO1, KIR2DL1, H4C1, CCZ1, SOX1, ANKFY1, ADAM18, C5AR2, H3C6, TRIM48, SLC6A9, ITIH2, LARP7, FGF2, RFX3, LAMA1, COA4, SLC22A13, SPHK1, NAP1L2, DMPK,
KLF17P1, VN1R1, RFPL1S, TGFB2, BCO1, PSG6, EDN2, C1orf54, RAVER2, WSCD1, PCDH11X, CHRNB3, GOLGA6A, TBC1D29P, GRIK3, PSG11, SMC6, GPR4, PNMT, GFRA1, ALMS1, ADCY10, HIPK1, RPL13, PRY,
SSH3, PPFIA3, GABRA6, PNLIPRP2, PDE12, CENPO, P2RY4, TNNI3K, SFRP5, CDADC1, SNAI1, PIK3C3, SERPINB8, WRNIP1, ETV3, ADAMTS6, ZFPL1, WSCD2, BTNL2, PPY2P, UBQLN4, ZNF221, MSH4, FOLR3, PCDH11Y,
HP, ANXA10, YIPF4, GTF2B, CHMP5, SEPTIN4, SCIN, PEX5L, OR2J2, TUBG2, LGALS13, MAD1L1, RFC1, RAB33A, NSUN7, CEP152, DRICH1, KRT12, BTF3, SH3BGR, SLC35E3, CCDC71, DRD1, ZBED4, RPS6,
LRCH1, ALDOC, FOXP3, TMEM161A, RIPPLY3, AP4E1, GRM7, ZNF287, CRELD1, AFF2, ZXDB, HRH4, CHAT, MOGAT2, MUC1, IFNA16, OR2B2, HTR7P1, RBM26, TAS2R7, DIAPH2-AS1, MAG, GAD2, RIT2, TRPC7,
TLE2, ALOXE3, DRC11, H2BC3, B3GALT5, LPCAT4, N4BP2L2-IT2, DKFZP547G183, SLC25A30, CSNK1G1, LOC100287483, SMIM2, HOXA6, LRRC19, CABP5, DTNA, USP29, RCAN1, MTF2, SMAD5-AS1, NR2E1, OR6A2, BCL2L2, KIR3DX1, HYDIN,
OR2J3, WDR7, MACROH2A1, OR7E24, OR2W1, BTC, ANKRD34C, STYK1, FSTL4, GPX5, NHERF4, RTL10, NME8, GFI1, PRKACB, MATN1, ARHGEF15, PRDM10, GABRG2, APBB1IP, MAML3, H4C13, CTAGE11P, DMC1, PRR34

Down-regulated or lower (300):
ABI2, ACTL7B, ADAMTSL2, AFG2B, ALKBH1, ALKBH4, AMBRA1, ANAPC2, ANKMY1, ANTXR1, API5, APTX, ARAF, ARF6, ARHGAP12, ARMC8, ASF1B, ASTE1, ATF6B, ATG13, ATP1A3, AUNIP, AURKAIP1, BAD, BAG6,
BBLN, BDH1, BDH2, BIRC5, BMP1, BNIP1, BRD1, BRD7, BTK, C1orf159, C1orf50, C1S, CACNG1, CASP6, CCDC22, CCL13, CCSER2, CD37, CDC25C, CDCA8, CDK9, CELSR3, CENPS, CEP112, CEP192,
CHAF1B, CIC, CIZ1, CLDN16, CLSTN1, CNGB3, CNNM3, COL7A1, COLQ, COMMD9, COPG1, CPS1-IT1, CRTAP, CRTC1, CTSL, CYP20A1, CYP3A43, CYREN, DCAF11, DCAF15, DHRS12, DHX57, DIAPH2, DNAJB12, DNAJC16,
DNAJC9, DNASE1L1, DNM1, DPF2, DRD4, DSPP, DUS1L, DVL3, DYNC2LI1, DZIP3, EDAR, ELF3, ENG, EPN1, ESRP2, ETV6, EVC, F12, FAM66D, FANCC, FBXL2, FEN1, FLOT2, FXYD1, FZD7,
FZR1, G6PD, GHR, GINS3, GIT1, GNAS, GPATCH8, GPN3, GPR20, GRTP1, GTF3C4, HDC, HK1, HMCES, IFT122, IFT25, IHH, IKZF4, IL16, INAVA, INTS9, IQCE, ITGAE, ITGB5, KANK2,
KARS1, KDM4D, KIF18A, KIF2A, KIFC1, KLF5, KLHL27, KPNA2, KPNA3, LEF1, LEPROTL1, LFNG, LILRB3, LMO1, LOC254896, LTN1, LUC7L, MAP1S, MAP2K6, MAP3K10, MAPRE3, MARCKSL1, MBL1P, MED22, METTL13,
MEX3D, MGMT, MKS1, MOSPD3, MPHOSPH10, MTG1, MTHFD1, NAA60, NAP1L4, NCKAP1L, NDUFAF7, NET1, NFX1, NOC2L, NOC4L, NOL9, NOX5, NPDC1, NPRL3, NRSN2, NT5DC2, NUDT13, NUP107, OGFOD2, OSBPL2,
OSM, OXR1, OXT, PACS2, PARP4, PCBD1, PCCA, PCSK5, PCYOX1, PELP1, PEX10, PEX16, PEX5, PFKM, PITX2, PJA1, PKP3, PLCG1, POGLUT1, POLB, POLE, POLR2J2, PRDM5, PRKD2, PSMB6,
PSMC3IP, PTPN6, PXMP4, QTRT2, R3HDM1, RABIF, RBL2, RCE1, RERE, RHOT2, RIBC2, RMND5B, ROS1, RPL28, RPL7A, RPN1, RPS15, RPS6KB2, RRM1, RTCB, RXRG, S1PR4, SAFB2, SAP30L, SASH3,
SCARA3, SCNN1G, SETD4, SFI1, SGTA, SH3BP1, SLC11A2, SLC31A1, SLC35F5, SLC37A4, SLC68A1, SLCO1B1, SMG6, SMURF1, SNRNP25, SOX4, SPA17, SPAG5, SPATA31C2, SPIB, SPOUT1, SPSB3, SS18L1, STAT2, STEEP1,
STK11, STOML2, STUB1, STYXL1, SUPT20H, SUZ12, TACC1, TBC1D13, TBCCD1, TBL3, TCL1A, TCTN3, TEFM, TELO2, TEX261, THAP10, THOC5, TIMM22, TKT, TMEM127, TMEM185B, TNP1, TOP3A, TP53TG5, TRAIP,
TRAK2, TRAP1, TRIB3, TROAP, TSC2, TTPA, TYMS, UBE4A, UBOX5, UCP2, UNC13B, VIPAS39, WDR18, WDR44, WDR45B, WDR55, WFS1, XRCC5, ZBTB14, ZDHHC6, ZGPAT, ZNF142, ZNF672, ZNF787, ZWINT
